Perturbed factor: NFE2L1 (DataSet_02_32)
Species: Homo sapiens
Database: KnockTF
Method: differential expression after knockdown or knockout of a transcription factor or cofactor; direction is not given

Most changed genes, in the source's order (500):
KRT78, DPP6, GRIK3, MOG, LILRB1, B3GALT5, DPYSL5, STOX2, ADA2, CHRNA3, NOS1, PODN, CD300LG, PRELP, SIDT1, PADI1, SCNN1B, KCNQ2, AP1M2, LILRB4, CALCRL, GOLGA6A, KCNH6, SRL, FAT3,
WBP2NL, PROM2, GGTLC2, DTX1, SLC47A1, TBC1D9, EGFR, ISM2, TBC1D29P, OR11A1, SEZ6, PARVG, ADAM12, HUNK, BCL11A, LOC388942, ABCG5, ABCG4, TNS4, TAGAP, SEPTIN4, ITIH3, KCNC2, ADCY2, ITK,
ATP6V1G2, DOCK1, KLK5, RGS6, KLK9, ZHX2, TRIM31, OR4D9, DDX25, MPPED2, CHIT1, FLI1, TNC, CD6, RSPH10B, CD34, RUFY4, NHERF4, VCAN, MRO, ZMAT4, MUC6, ROBO4, GRAMD1B, ESR1,
PAQR5, LPAR6, LPP, GRM4, MTUS1, PRDM5, TMEM174, EMX2OS, RASGRF1, CHRFAM7A, KLK3, EFNA5, GDNF, SAG, PSD3, COX6B2, WDR87, FCAMR, ITPK1-AS1, SLC35F1, SPSB4, MYO5C, IL22RA1, SIRPB2, LINC02249,
BARX2, ZNF462, SLC22A6, LGI3, CNDP1, AUTS2, JPH2, COL27A1, PAG1, LOC339803, MGLL, KCNIP3, TFEC, CLEC5A, LOC100289650, OR10P1, GPR148, EPS8, PRTG, PDE6A, NECAB2, RHCG, ETV3L, ABCA4, OR1K1,
PADI3, CRX, ABCC8, DNAH9, ATP1A2, CGNL1, OR4D11, INMT, NLRP3, RDH8, LIN7A, BDKRB2, DNAH2, LMO3, DPYSL3, SLC25A27, UMODL1, UPK2, CDH6, WFDC1, DIPK2B, CCDC40, RGS8, SCHIP1, LOC284632,
ACAN, RIMS4, CXCR1, RIMKLA, NAALADL2, ALOXE3, WWC1, ATP10B, SHE, LRRC15, LEP, ZNF423, NR5A2, PAX5, CIROZ, SLC6A1, SLC12A3, KCNJ18, KRT19P2, SORBS2, MIXL1, OPN1SW, DSG3, SMCR5, ALDH3B2,
MYT1L, MBP, C10orf67, SLC24A4, HRH2, CTAG1B, RAX, ANKK1, KRTAP10-10, CNTN5, AZGP1, PRMT8, PDE1A, C1QC, CADPS, GPX2, GRIN2A, PCBP3, VRTN, SFTPB, GNLY, HPGDS, FMO1, SEMA5B, SLC22A7,
TMEM132C, ARSI, CDH3, SLC1A3, GSDMA, SLC22A11, LMX1B, RIPOR2, TUBA3E, SLC36A2, B3GAT1, ELN, IGFBP2, RAB36, SLC15A1, PTPRZ1, RAPGEF4, SACK1C, MYOC, NPTX2, MATN3, SIRPB1, KLKP1, GOLGA6B, SLC13A5,
FCN3, LCT, ENPP7, KRTAP5-8, WDR38, CLMB, COL20A1, RIMBP2, LOC100130950, CELA3A, GALNT17, FA2H, DMP1, CACNA1D, TDRD10, HTR3A, GSTT4, KRTAP5-3, HLA-G, MALL, SMO, FBXO40, DBIL5P2, CSMD2, LENEP,
EPHA1, LOC100240735, ZBP1, KIR3DX1, KCNJ10, KLRD1, L3MBTL4, CCDC190, CNTN2, EFEMP1, KIF6, PTPN3, C1orf115, CDYL2, MEGF11, CYP2B6, KANK4, F2, NLRP12, ALS2CL, RFX4, AMOT, HMGA2, HTR1D, PSMB11,
ONECUT1, AGXT, MYOM3, UBL4B, TNFRSF25, HOXD3, SLC34A1, NR1I2, FUT6, ZFP3, IL27, ALDH8A1, FAM153A, CCN6, C8orf74, PRG4, OR6S1, SLC6A10P, FLJ42393, SPP1, FAM131B, KRT75, SEC14L3, LILRB5, FHL1,
ST6GAL2, PART1, OR10H5, GAS2L2, NKAIN1, CCL22, MDGA1, OR7G3, ELF5, SLC4A4, CLNK, VSX2, SIPA1L2, CPLX3, PLA2G2F, PRICKLE2, GRIK2, VAT1L, CYP4F8, OR2A7, ADRA2B, HAP1, SGSM1, CX3CL1, UNC80,
PLAC8, CRHR1, RPLP0P2, CACNG4, STEAP4, ZMYND15, SLC30A2, GPR32, RBMS3, SPNS3, ADCYAP1R1, GPA33, TMPRSS3, IHO1, EDN2, RGPD8, PLA2G2D, KIAA1755, HKDC1, OGFRL1, ZNF385B, TGM4, POTEC, LPO, KRT222,
CA7, DOCK5, CAPN11, ACTN3, SDK1, FRMPD1, SCN2B, ZNF471, SLC4A9, APOC2, SLC22A14, MSH4, PCDH11X, TNR, LSAMP, TMPRSS6, FAT4, CSH2, COL4A6, PIK3R5, SLC19A3, MMP10, FBLN7, PLA2G4D, GLB1L3,
GRM7, CHRNG, CREB3L3, ABCG2, ANK2, PRODH, DGCR5, INSYN1, GRM2, DLX6, NOVA1, CYP8B1, ACSM2A, PLXNA4, PIK3R6, APOA2, SYCP3, LAX1, GREB1L, TIAM1, RHO, CAV3, ODF4, JAG1, NPAS2,
INPP4B, GARIN3, OR7G2, KRT9, FLJ45079, GBX1, SLC6A4, CHRND, ADAM28, SLC22A2, SLC38A11, HTR3E, FER1L4, ARRDC5, SPATA31J1, SLC14A2, CBLIF, FBXW10B, KCNE1, RBP3, CYP1A2, BEAN1, KLF17, C2orf72, ACSS3,
ITGA11, UMOD, ANTXRL, SLA2, RAET1K, CRNN, MARVELD3, CPN2, UPB1, OR10J3, SIGLEC1, IRAK3, CLIC5, SLC5A10, B3GNT7, SHROOM4, TIMP2, FER1L5, TYROBP, ANKS1B, PGLYRP2, COL16A1, MYADML, CCKBR, CPA4,
ADAMTS8, LRRC4C, SYT8, LILRP2, OR2Z1, GJA5, CES4A, NPR1, TMEM130, C1orf210, COL23A1, SFRP2, AJAP1, PSG6, CRIPTO, BCAR4, NWD1, SLIT2, ACTL6B, HRG, OVOL1, MRGPRX2, LRRC55, EVPLL, KRTAP1-5,
C9orf152, MYO10, WFIKKN2, CRISPLD2, HSD17B2, TTLL9, ABCC6P1, HIF3A, LOC100422737, KSR2, NALCN, CSH1, HLA-DQB1, LOC283731, FGFR2, SGCE, SLC6A20, COL5A3, MOGAT3, PLPPR1, NMNAT2, NANOS2, KIF5C, POM121L9P, SLC5A11
